Organism: Homo sapiens
Source: Enrichr library RummaGEO DrugPerturbations 2025
Set type: genes differentially expressed after treatment with a drug or compound
Resource: https://rummageo.com/

Up-regulated or higher (341):
AEN, IRAK1, SLAIN2, DAGLB, CD2BP2, DIPK2A, FOXJ3, PRPF38A, BLZF1, C2CD3, EZR, ID3, ATP1A4, BCL6, NFKB1, COL2A1, PTPRM, HMGXB3, MAFG, MYNN, SLC20A1, DUSP8, ITPRIP, CEMIP2, NPR2,
TNFSF9, SAFB, EZH2, AMIGO2, UNC45B, MED17, PXDC1, ATXN2, NPC1, ELOF1, BUD31, SLC7A1, TSC22D2, FUBP1, KDM5B, TARS1, SRGAP1, LDLR, TNFRSF10B, MPRIP, IGF2BP2, S1PR1, ATP6V1B2, RBM5, QKI,
RPRD2, DENND5A, SCML2, ADAMTS1, USP38, SRSF5, TBX3, CPEB2, SYNE1, TICRR, CTPS1, RAD51AP1, KBTBD2, ILF3, ATP6V0D1, SENP3, PPP1R15B, RBM22, WHAMM, FST, NCEH1, SERPINE2, MBD4, ATG13, PGAM4,
SBDS, SMURF1, ELOVL4, CREBZF, SUPT6H, NIPA1, ATF6, DEPDC7, MAPKAPK2, TGFB2, WBP11, HAPSTR1, NR3C1, ZBTB2, PMAIP1, PPP6R3, CDV3, UTP4, H2BC21, FOSB, SLC39A9, TMEM41A, MAPK1, DIDO1, PVR,
EGFR, EIF1AD, SH3BP4, ZFP36, TNFRSF12A, TNFRSF10D, SLC39A14, DAZAP2, PLCXD1, AKAP12, MARK3, RPRD1B, TMCO1, SLC38A1, FUBP3, CLPTM1L, CDH2, BAIAP2, NUAK2, SERPINE1, UAP1L1, CRTC2, RNASE1, GJB3, AKT1S1,
ATP6V0E1, SAE1, HOXC13, TMX2, YRDC, MKLN1, FHL2, CSF2RA, PI4K2A, SLC25A21, AGO2, DUSP6, LAMP1, LURAP1L, NXF1, MADD, PPP2CA, GOLPH3, CCDC86, CEP43, RBM12, DOT1L, CASD1, SWAP70, NSUN2,
USP36, YWHAG, NPAT, LASP1, SPRING1, ADNP2, MBD1, CEP95, CCDC47, TIAL1, GARS1, VSTM2L, CDIP1, WDR26, ABCC1, ZFYVE26, GBA1, ATG12, POU2F1, AMOTL2, PRPF3, CDC25A, EPAS1, CDC42SE1, MCM7,
TIPIN, CYLD, DBH, STC2, TBX10, AKIRIN1, BRAF, FEN1, BRD1, SF3B1, DNAJB11, ARGLU1, DDX5, DDX47, MAP1LC3B, EGFL7, SEC24A, BCAR3, SPOPL, CSNK1A1, RBM39, BRD4, ADAMTSL1, KHDC4, CARS1,
PRNP, EPHA8, SEC61A1, EAF1, QRICH1, EFNB2, ARID4B, ANKRD33B, DLX2, TAF13, NSD2, WDR62, CCDC9, NOP16, PUM3, NOL6, PPRC1, BCL2L1, GMNN, TRA2B, PIP4P1, RBMS2, CRHBP, FBXL3, PLAUR,
IST1, HSPB8, GGA2, ZBTB17, SSR3, SF3A1, NR1D2, WIZ, SESN2, UAP1, AMMECR1L, RND3, LATS2, SIAH1, TXLNA, DNAJA4, NOP56, RRP12, GAPVD1, NPTN, ATF4, ANKLE2, EIF5A2, GLIPR1, FBXW7,
GNPTG, WDR1, B4GALT5, MED28, VEZT, F3, POLR1F, TOR1AIP2, YAP1, FOSL2, NYAP2, VSIG2, WWC3, RBM25, ADGRE5, ILF2, NCOA3, STK17A, GNAI1, GPATCH3, ADARB1, MCFD2, PTPRK, CDKN2AIP, GTF2H1,
SCML1, ST3GAL1, BCL11B, CAVIN1, BRD9, GSK3B, DTL, SOAT1, VPS11, YARS1, LRRC8A, STX3, RBMS1, TRA2A, TXNIP, FSTL1, CTDSP2, KDM5C, ZNF274, TIPARP, ARL13B, NECTIN3, RNF40, MCM6, BDNF,
OR8G1, OGFRL1, GRPEL2, TMBIM6, ARHGEF18, TNFAIP1, MTSS2, KCNH8, TNPO2, MCM4, YY1AP1, CREBBP, RNASE3, MLLT1, PLK3, WEE1, ATP6V1H, DIAPH1, H1-0, TRIM25, TPD52L2, CCNE1, LIMA1, RFX1, TXLNG,
POLR1G, CDK2, ERVK3-1, SLC38A7, TNFAIP3, SNX12, ITGA5, PLK2, MAML1, RNASE7, MCM3, DDX11, PIP5K1A, TUFT1, HIF1A, GNL2

Down-regulated or lower (124):
PSIP1 CCT3 PCMTD2 CALM3 NUCKS1 SPTAN1 ITGB4 MEN1 SPINK5 INTS3 CSTF3 MLKL VPS16 KCTD15 COPG1 TWF2 ALDOC PLCH1 RASD2 SQOR AMPD3 QARS1 SMARCA2 DDB2 CMBL
CLSTN1 BORCS5 PSMD3 RALB TEK ACADSB ANKZF1 NSD1 WFS1 L3MBTL1 MIA3 RNF213 ACBD4 ITPR1 GSR MYRF HEG1 GOLM1 AMZ2 CCDC127 TACC3 MLH3 EXOC6B APOBEC2 ASCC3
PYGL MYO18A FLOT2 SLC25A29 OCRL SLC30A6 NCAPD2 OAZ2 CAPN1 DAG1 GNG2 PEX2 KIF20A TOP2A CDKN3 MDC1 SDC3 HOXA13 STAT6 TMTC4 C11orf16 SLC48A1 TMPO MAP4 EHMT2
ECI2 TSFM FAM234A OGDH MSI1 MBTPS1 STEAP3 MDH1 TRIM6-TRIM34 ESPL1 GLE1 HERC2 OAS3 FIGNL1 MAVS KANK2 TUBGCP5 SLC33A1 NXPE3 LONP2 BLTP1 POGK LTA4H INTS5 PRR12
ACLY AHNAK2 KIAA1549 KDM3B MED29 SDC1 OR51B4 RECQL5 ROBO1 VPS52 VWF PGPEP1 PBX1 KLHL13 GPSM2 SLC27A4 ALDH3A2 CLIP2 BBX TMEM43 STXBP1 SYNPO SNX33 RASGEF1A

Gene set: GSE142588 2 V 3 CINOBUFAGIN HUMAN
Study: GSE142588
